Silenced gene: C6orf89
Species: Homo sapiens
Database: CM4AI KOLF21J CRISPRi Gene Perturbation Atlas, Harmonizome

Up-regulated genes (232):
AADACL2, ADAM19, AGR2, AHSG, AKR1B15, AKT1S1, ALDH4A1, AMPD1, APOBEC3H, APOC2, ARMCX6, ARMH2, ARVCF, ATP4B, AZGP1, B3GALT1, BDH1, BHLHA9, BHMT, BLID, BMP1, BTBD17, C10orf71, C11orf16, C11orf86,
C13orf42, CACNA2D4, CALML6, CAMK2B, CARNS1, CATIP, CATSPERT, CCDC187, CCR8, CD1D, CD200R1, CD226, CD34, CDCP2, CDH10, CDKN2B, CDKN2C, CEBPE, CEMP1, CETP, CGAS, CHI3L2, CHRNA6, CIB4, CLDN14,
CLDN16, CLEC18B, CNR2, COL17A1, COXFA4L2, CPNE6, CPSF4L, CXCR5, CXCR6, CYP4B1, DBH, DCN, DEFB131B, DES, DIPK2B, DLX3, DYNLRB2, EML4, ERLIN2, EXO5, EXOC1, EZHIP, F2, FBXO47, FFAR2,
FOXS1, GBP3, GBX1, GIPR, GNGT2, GOLGA2, GPANK1, GPR62, GPR75, GRK7, GSC, GUCY1A1, H4C15, HERPUD2, HIGD1C, HMGCLL1, HOATZ, HRH4, HTR3C, IFITM10, IKBKE, IL16, IMPACT, KCNK18, KCNK3,
KLF1, KLHL1, KLHL10, KLHL31, KLK13, KRT28, LAMB4, LHX2, LOC124903372, LPGAT1, LRRC10B, LY6G6D, LYL1, MAG, MAGED4, MAU2, MBOAT4, MBOAT7, MEIKIN, MEOX2, MEP1A, MFAP5, MINAR2, MIXL1, MOS,
MUC16, MYLK2, MYOCOS, MYOT, MYT1L, NAXE, NECTIN4, NETO2, NF1, NHLRC1, NLRP9, OR10R2, OR1C1, OR1L8, OR6B1, OR7D2, PA2G4, PANX3, PCDHGA4, PCDHGB1, PDF, PHKG2, PLCD4, PLOD2, POLR2M,
PPP4R1, PRB4, PRDM14, PRDM9, PRKACA, PRMT2IP, PRR35, PRSS21, PSMA8, PTBP3, PTGER4, PTP4A1, PXT1, RDH8, RGS21, RMP64, RPP21, RSL1D1, SAMD11, SBSN, SCG3, SCRT1, SELENOM, SGCA, SHBG,
SHCBP1L, SHD, SIAH3, SIGLECL1, SLC22A7, SLC23A3, SLC38A11, SMIM43, SNRPA1, SPATA16, SPMIP11, SPTLC1, SRL, STMN2, STX2, SUN3, SYTL4, TACR2, TAF7L, TAL2, TDRD1, TEKTL1, TET2, TEX48, TEX50,
TGM6, THY1, TKTL1, TLL2, TM6SF2, TMEM132C, TMEM236, TMEM272, TMIGD3, TMPRSS7, TNFSF10, TOP1MT, TPPP2, TPPP3, TRAPPC11, TRDN, TRIM29, TRIM75, TRPC7, TRPT1, TRPV3, TTC36, VWA7, WFDC8, WNT16,
WNT8B, ZC3H11B, ZNF436, ZNF534, ZNF705D, ZNF98, ZP1
